Organism: Homo sapiens
Source: Harmonizome dataset NIBR DRUG-seq U2OS MoA Box Gene Expression Profiles
Set type: drug perturbation
Association: gene-drug perturbation associations by differential expression of gene following drug perturbation
Measurement: gene expression by RNA-seq

Increased expression (2):
RPL31, RHOG

Decreased expression (1):
- AP1M1 (adaptor related protein complex 1 subunit mu 1)

Set: BE-86-FY67_0.1uM
Dose=0.1uM, Enoxolone, 11-beta-Hydroxysteroid Dehydrogenase Type 2 (11beta-HSD2) Inhibitors;17beta-Hydroxysteroid Dehydrogenase Type 3 (17beta-HSD3) Inhibitors;11-beta-Hydroxysteroid Dehydrogenase Type 1 (11beta-HSD1) Inhibitors targeting HSD11B1, HSD11B2, HSD17B3 (Novartis, 10114)
Link: https://pubchem.ncbi.nlm.nih.gov/compound/10114
